Benzethonium Chloride-30 mg/kg in Corn Oil-Rat-Heart-1d
Rattus norvegicus, Enrichr library DrugMatrix

Set type: genes differentially expressed in rat or human cells and tissues after a compound
Resource: https://ntp.niehs.nih.gov/drugmatrix/

Up-regulated or higher (252):
Ppp1r3c, Casq2, Kmt2b, Ubald1, Pfkm, Sparc, C1qb, Cavin2, Hspb6, Id1, Fem1b, Rapgef5, Adamts1, Echs1, Fkbp5, Tpd52l1, Plcg1, Gda, Cd36, Rps6, Pgk1, Poglut3, C1qc, Gpat4, Eif4g2,
Cavin1, Nlgn2, Tmed9, Emc10, Zfp36l2, Mgp, Slc25a30, Ldha, P4ha2, Ece1, Ndufb10, Tpt1, Cdkn1a, Csrp3, Ccl6, Mcrip2, Notch1, Anp32e, Rbis, Lrg1, Gpihbp1, Arl1, Gadd45a, Dusp11, Stt3b,
Tubb4b, Peds1, C1qa, Cggbp1, Ncln, Ppfibp1, Ccn2, Gc, Hspb7, Tuba1b, Atp1b1, Hspb8, Itga7, Penk, Anxa1, Laptm4b, Ramp2, Kank1, Lmcd1, Slain2, LOC120101643, Orm1, Nnt, Tnfrsf12a, Lrp1,
Wipf1, Clic2, Stat3, Dab2ip, Rab11fip5, Rps11, Hmga2, Tspan12, Pnpla2, Xirp1, S100a9, Sec11a, Htra3, Marchf6, Ehd1, Eif5, Arap1, Ap2m1, Rack1, Ldhal1, Tsc22d1, Kcnk3, Rps15, Eln, Klc1,
Ccdc47, Cox5a, Ift43, Rpl10, Tcp11l2, C1s, Clic4, Smad5, Rps19, Chchd3, Col6a1, G0s2, Cspg4, Sox18, Cfl1, Pdlim5, Dcn, Atf3, Rnf10, Pdk2, Tns1, Atp5mc2, Trir, Icam2, Mtus1,
Retsat, Ybx3, Spcs3, Ctss, Dsp, Jam2, Sesn1, Hspe1, Kcnt1, Nisch, Npm1, Tcp1, Copa, Rela, Pgam1, Ppp1r18, Ccdc80, Araf, Ttn, Dhrs7c, Tgm2, Gfpt2, Cp, Ivns1abp, Osbpl9,
Sparcl1, Klf4, Rcan2, Canx, Mrps5, Sln, Tfrc, Slc16a1, Crym, Lyve1, Pdlim3, Hp, Gpc1, Dusp3, Scn7a, Mfn2, Serping1, Mlip, Rps3a, Egln1, Dot1l, Dennd5a, Ppp1cb, Hmgn1, Pecam1,
Sf3b3, Clu, Rpl6, Ltbp4, Flna, Tln1, Sec31a, Sptbn1, Sult1a1, Postn, Acads, Ciapin1, Tfam, Abra, Lmod2, Col4a1, Tyrobp, Sorbs2, Fgl2, Shisa5, Bag3, Emc3, Zfp36l1, Ccng1, Cebpd,
Myh9, Lcn2, Tprg1l, Baiap2, Pdk4, Enc1, Tagln2, Pnp, Ap1s2, Pdpk1, Serpina3n, Lgals3, Snx3, Cd63, Atp6ap2, P4hb, Ackr3, Itgb1, Osbp, Obscn, Atp5mc3, Spon1, Trim72, Msl2, Hrc,
Efr3a, Pkp2, Popdc2, Hnrnpm, Acta1, Hltf, Clns1a, Atp5pb, Cox6a2, Pcolce, Aoc3, Sert1, Shank3, Cryab, Bles03, Lamb2, Plec, Sptbn2, Bri3, Mybpc3, Fhl1, Esam, Acsl1, Cxcl12, Nploc4,
Id3, Ifngr1

Down-regulated or lower (348):
Acaa2 Acadl Acadm Acadvl Acat1 Acss2 Acta2 Adora3 Adprhl1 Agpat1 Agrn Akr1b1 Akt1 Akt2 Alas1 Alas2 Aldh6a1 Alkbh3 Amfr Anapc11 Ankmy2 Ankrd10 Anpep Apln Apoo
Arid2 Arl6ip5 Atp5f1a Atp5f1c Atp5f1d Atp5mc1 Atp5po Atp6v0e2 Atp6v1c1 Babam2 Bcas2 Bckdhb Bhlhe41 Bola3 Bsg Btbd1 Bud31 Bzw2 C18h18orf32 C20h6orf136 C7h8orf82 Calm2 Calm3 Camk1 Cavin3
Ccdc141 Ccs Cd74 Cdc42 Cdc5l Cep19 Churc1 Ckm Cmbl Coa5 Cog2 Col4a5 Col6a3 Cops6 Cops9 Coq10a Coq7 Cox10 Cox14 Cox7a2l Cox7b Cox8b Cs Csde1 Ctnnal1
Cul3 Cxxc5 Cyb5a Cyb5b Cycs Dctn5 Ddi2 Ddit4l Decr1 Depp1 Dhrs11 Dnaja2 Dnpep Doc2g Dpp7 Dram2 Dusp2 Dync1li2 Echdc2 Eef1b2 Efnb3 Ehd4 Eif3h Emc2 Etfb
Fam111a Fhl2 Folr1 Fth1 Fuom Gbe1 Gclm Gnb1 Gpcpd1 Grpel1 Gsta2 Gtf2h5 Gypc H1f0 Habp4 Hacd1 Hadh Hadhb Herpud1 Hhatl Hibadh Higd2a Hprt1 Hsbp1 Hspa5
Hspa8 Ibsp Igfbp5 Il16 Immt Inha Inhbe Inpp5a Isg20l1 Itgb1bp2 Ivd Kcna2 Kcnk2 Kdelr1 Kgd4 Klf6 Lactb2 Lamtor1 Lamtor4 Ldb3 Ldhb Lgals1 Lias Lix1l LOC100910558
LOC690109 Luc7l2 Lynx1 Manf Mapk6 Mcee Mdh2 Mef2a Memo1 Mgat3 Micos10 Mknk1 Mmp14 Mmp15 Mmp2 Mpc1 Mrpl15 Mrpl16 Mrpl17 Mrpl18 Mrpl28 Mrpl3 Mrpl41 Mrpl42 Mrps16
Mrps23 Mrps25 Mrps30 Mrps33 Mrps35 Mrps7 Mrps9 Mtch2 Mtx2 Myadm Myl3 Mylk3 Nap1l4 Naxe Ndufa5 Ndufaf3 Ndufb11 Ndufb5 Ndufb7 Ndufb8 Ndufs2 Ndufs7 Ndufv2 Neurl2 Nfib
Ngdn Nid2 Nipsnap1 Nme2 Nptxr Nrbp2 Nrep Nudt3 Nudt4 Oxa1l Pacc1 Park7 Pcbp1 Pccb Pcsk6 Pdcd6 Pdcl3 Pde4dip Pdp1 Pecr Perp Pgm5 Phb2 Phlda1 Phldb1
Phpt1 Pkig Pklr Pla2g5 Plekhf1 Plpp7 Pmm2 Pmvk Pnrc1 Pole4 Ppa1 Ppp1ca Ppp1r14c Ppp2ca Ppp3ca Prkar1a Prph Psma1 Psma4 Psmb3 Psmb4 Psmb7 Psmc2 Psmd13 Psmd2
Psme1 Puf60 Pxmp2 Pyroxd2 Rab3a Rangrf Rbbp7 Rhoc Rnf114 Rnf128 Rnf7 Rnpep Rock2 Rpl12 Rpl23 Rpl32 Rpl39 Rps8 Rrad Rraga RT1-Da Rtl8a Rxrg Sar1b Sdcbp
Sdhd Selenbp1 Selenof Selenoh Selenop Selenow Sephs2 Septin4 Sh3bgr Slc25a3 Slc25a4 Slpi Smim7 Smpd1 Snw1 Sorbs1 Spink8 St3gal6 Sub1 Suclg1 Sypl1 Tacr1 Tbca Tcea3 Tcf4
Tigar Timm10 Timm17a Timm21 Timm23 Tmcc2 Tmem11 Tmem126a Tmem134 Tmem14c Tmem256 Tmem38a Tmem65 Tmem80 Tnfsf12 Tnni3 Tpm1 Tpm4 Trak2 Trappc5 Trex1 Trim35 Trim63 Tsc22d4 Tspan3
Ttc1 Tubb5 Txn1 Txndc12 Txnip Uap1l1 Ubl3 Ucp2 Uqcc2 Uqcrc2 Uqcrh Urod Uxt Vdac2 Vdac3 Vps29 Wdr1 Wdr83os Wipi1 Wls Wsb2 Ywhah Zeb1
